Organism: Homo sapiens
Source: Harmonizome dataset LINCS L1000 CMAP Signatures of Differentially Expressed Genes for Small Molecules
Set type: small molecule perturbation
Association: gene-small molecule associations by differential expression of gene following small molecule perturbation
Measurement: gene expression by L1000 assay

Increased expression (105):
- H2BC6 (H2B clustered histone 6)
- H1-2 (H1.2 linker histone, cluster member)
- RFTN1 (raftlin, lipid raft linker 1)
- WEE1 (WEE1 G2 checkpoint kinase)
- EZH2 (enhancer of zeste 2 polycomb repressive complex 2 subunit)
- ARL8B (ARF like GTPase 8B)
- KLHL24 (kelch like family member 24)
- JMJD6 (jumonji domain containing 6, arginine demethylase and lysine hydroxylase)
- PHF3 (PHD finger protein 3)
- CBLB (Cbl proto-oncogene B)
- TSC22D1 (TSC22 domain family member 1)
- TMEM131L (transmembrane 131 like)
- PIM1 (Pim-1 proto-oncogene, serine/threonine kinase)
- RIOK3 (RIO kinase 3)
- CCNL1 (cyclin L1)
- BAMBI (BMP and activin membrane bound inhibitor)
- ATF3 (activating transcription factor 3)
- F2RL1 (F2R like trypsin receptor 1)
- MARCHF3 (membrane associated ring-CH-type finger 3)
- SH2D1A (SH2 domain containing 1A)
- H2AC6 (H2A clustered histone 6)
- SAT1 (spermidine/spermine N1-acetyltransferase 1)
- ACAA1 (acetyl-CoA acyltransferase 1)
- IGF2BP3 (insulin like growth factor 2 mRNA binding protein 3)
- ENPP1 (ectonucleotide pyrophosphatase/phosphodiesterase 1)
- H2BC12L (H2B clustered histone 12 like)
- JUN (Jun proto-oncogene, AP-1 transcription factor subunit)
- PTBP2 (polypyrimidine tract binding protein 2)
- DDIT3 (DNA damage inducible transcript 3)
- 1060P11.3
- MAN2A1 (mannosidase alpha class 2A member 1)
- UBE2H (ubiquitin conjugating enzyme E2 H)
- KHDRBS1 (KH RNA binding domain containing, signal transduction associated 1)
- MAP7 (microtubule associated protein 7)
- ISG15 (ISG15 ubiquitin like modifier)
- GADD45B (growth arrest and DNA damage inducible beta)
- H2BC7 (H2B clustered histone 7)
- CDK7 (cyclin dependent kinase 7)
- H4C8 (H4 clustered histone 8)
- CCDC28A (coiled-coil domain containing 28A)
- ANGPT1 (angiopoietin 1)
- TEX10 (testis expressed 10)
- CYLD (CYLD lysine 63 deubiquitinase)
- NEU1 (neuraminidase 1)
- AQP1 (aquaporin 1 (Colton blood group))
- TNFAIP3 (TNF alpha induced protein 3)
- TP53BP2 (tumor protein p53 binding protein 2)
- RAB29 (RAB29, member RAS oncogene family)
- TAF1D (TATA-box binding protein associated factor, RNA polymerase I subunit D)
- OGA (O-GlcNAcase)
- NCAM1 (neural cell adhesion molecule 1)
- ARID4B (AT-rich interaction domain 4B)
- IGHM (immunoglobulin heavy constant mu)
- MAP1LC3B (microtubule associated protein 1 light chain 3 beta)
- NEAT1 (nuclear paraspeckle assembly transcript 1)
- RRP8 (ribosomal RNA processing 8)
- RYBP (RING1 and YY1 binding protein)
- PMAIP1 (phorbol-12-myristate-13-acetate-induced protein 1)
- TUFT1 (tuftelin 1)
- ABAT (4-aminobutyrate aminotransferase)
- KLF6 (KLF transcription factor 6)
- ZNF451 (zinc finger protein 451)
- TARP (TCR gamma alternate reading frame protein)
- ATP6V1D (ATPase H+ transporting V1 subunit D)
- IRF1 (interferon regulatory factor 1)
- MARCHF6 (membrane associated ring-CH-type finger 6)
- NFKBIE (NFKB inhibitor epsilon)
- H2BC5 (H2B clustered histone 5)
- KDM5B (lysine demethylase 5B)
- H2BC21 (H2B clustered histone 21)
- ORM1 (orosomucoid 1)
- COL5A1 (collagen type V alpha 1 chain)
- H2BC12 (H2B clustered histone 12)
- TP53 (tumor protein p53)
- DHRS2 (dehydrogenase/reductase 2)
- CCNG2 (cyclin G2)
- SQSTM1 (sequestosome 1)
- WLS (Wnt ligand secretion mediator)
- RSF1 (remodeling and spacing factor 1)
- GNAS (GNAS complex locus)
- ARID5B (AT-rich interaction domain 5B)
- NFKBIA (NFKB inhibitor alpha)
- RB1CC1 (RB1 inducible coiled-coil 1)
- LGALS4 (galectin 4)
- MAFF (MAF bZIP transcription factor F)
- CD1E (CD1e molecule)
- FAM117A (family with sequence similarity 117 member A)
- CCR7 (C-C motif chemokine receptor 7)
- CLK4 (CDC like kinase 4)
- ANKRD28 (ankyrin repeat domain 28)
- ACTG2 (actin gamma 2, smooth muscle)
- STX1A (syntaxin 1A)
- WASHC4 (WASH complex subunit 4)
- PDLIM5 (PDZ and LIM domain 5)
- TKTL1 (transketolase like 1)
- CHI3L1 (chitinase 3 like 1)
- EFNA1 (ephrin A1)
- MYBL1 (MYB proto-oncogene like 1)
- DEPP1 (DEPP autophagy regulator 1)
- BTG1 (BTG anti-proliferation factor 1)
- IL7R (interleukin 7 receptor)
- CHKA (choline kinase alpha)
- HBP1 (HMG-box transcription factor 1)
- GADD45A (growth arrest and DNA damage inducible alpha)
- NFIL3 (nuclear factor, interleukin 3 regulated)

Decreased expression (120):
NQO1, LY6D, MTHFD2, S100A7, GPI, ALDH1A3, SFPQ, KRT6B, TFDP1, ME1, S100A9, RARRES1, PGK1, COXFA4L2, PDIA6, ERLIN2, CRABP2, MLEC, TMEM97, PON2, KLK11, FCGRT, PCOLCE2, LSM1, S100A2,
CEACAM5, RRM2, EIF4EBP1, IER3, B3GNT1, GALNT6, OAT, TSEN2, SPAG7, RCN1, ADIRF, PCBD1, KLK8, DUT, RXYLT1, PUDP, KRT14, IGFBP6, PGLS, HSPA2, LDLR, LIPA, SFN, CAV2, CST3,
KRT5, DCPS, PLAT, PRDX4, LOXL1, HOXB2, FGFBP1, SPRR1B, RBP1, GPD1L, SCGB2A1, NID1, PI3, NME4, ANO1, TPM2, RPP25, CTBP1, SORD, PDIA3, PLTP, DEFB1, FKBP9, KCTD12, COPS7A,
CKAP4, ACLY, KRT6A, COMT, IGFBP3, KEAP1, TUBB, PCCB, CA12, SPDEF, CBR1, SERPINB3, TSPAN13, STEAP1, RNASE1, SERPINB6, AQP3, CHST15, POLE2, MUC16, AHNAK2, SLC5A6, TYMS, TMEM45A, PIR,
DUSP4, GSTP1, FERMT1, NMU, NBN, TUBB6, PLBD1, G0S2, TMEM109, SPARC, SORBS3, CSTA, MAPK13, SLC39A4, ECI2, CSK, CD14, CCND1, ARPC1B, HOXB7

Gene list: BRD-K84937637_A-275_PC3_24.0_h_10.0_um
